Organism: Mus musculus (genes given as human orthologs)
Source: ChEA3 benchmark signatures
Content: genes that go up after a single transcription factor is knocked out, knocked down or overexpressed (GEO study)

Genes (267):
ABHD11, AHSG, ALG9, ANAPC4, AOX1, AP2S1, APBB1, ARL8B, ARMC10, ASXL3, ATP5F1D, ATP6V0C, ATP6V1E1, ATRAID, AVEN, BCL2L10, BCL3, BCL9, BRMS1L, C2CD3, C3, C8G, CAPN5, CAPN7, CASS4,
CCSER2, CCT7, CCZ1, CD83, CDC5L, CDH11, CDH7, CDR2, CELSR1, CENPU, CEP135, CEP57, CHCHD3, CHGB, CHRM4, COL4A1, COPS8, CPSF1, CRB3, CRHR1, CRYBB1, CSRP1, CSTF2T, CYB5R4, CYP2E1,
DAGLB, DCTN5, DGAT2, DNAJB11, DPEP1, DVL1, DYNLRB1, EIF2B1, EIF3D, EIF4G2, ELN, ELOVL5, EMC6, EMILIN1, ENTPD5, ERI3, ETFB, ETV3, EXOC3L2, EZR, FABP6, FAT4, FBN1, FBXL6, FEZ1,
FHL2, FKBP3, FKBP4, FOXA1, FOXN1, FPGS, FRYL, GAPDHS, GARS1, GDAP2, GJA1, GJB3, GLB1, GNPNAT1, GOLGA5, GP1BB, GPN3, GPR34, GPX7, GRIN3B, GRIPAP1, GSG1, GSTT2, GYS2, GZMA,
H4C2, HAL, HAUS6, HDAC3, HDDC2, HDHD5, HGS, HMGB3, HSPBP1, HTR1B, IARS2, IFI27, IL17RD, INO80, IRAK2, IRS4, ITGB2, JADE3, JARID2, KCNN4, KIF12, KIT, LAPTM4A, LEPROTL1, LGALS12,
LMO7, LRRC4, LTB4R2, LY6H, LYL1, MAGOH, MAP2K1, MAPK15, MCM4, MED31, MFSD11, MIIP, MINDY2, MIP, MIS12, MKKS, MMACHC, MMUT, MPC1, MTCL1, NABP2, NAGK, NAGS, NANP, NDUFA2,
NDUFA9, NEFH, NEFL, NFRKB, NMUR2, NOP2, NOTCH1, NR1D2, NR1H2, NR2C2, OOEP, OSBPL1A, OSGEP, PABPC5, PAM16, PARP2, PASK, PDGFRL, PDXK, PDYN, PFDN5, PHLPP1, PHOX2B, PIK3CG, POF1B,
POLR2C, PPAT, PPIL6, PPME1, PRKN, PRM3, PRPH, PRR27, PYCR3, RAB1B, RAB3B, RCBTB2, REV1, REXO1, RFWD3, RHBDD2, RHOG, RIPK4, RMDN3, RNF34, ROR1, ROS1, RRAS2, RRP1, RUNX1T1,
SAMD4B, SCARB1, SCLT1, SDF2, SDHA, SEPTIN9, SERTAD4, SGCE, SGK1, SIRT3, SLC13A3, SLC16A2, SLC18A3, SLC22A8, SLC23A3, SLC2A4, SLC37A3, SLC9A1, SMCO4, SMIM11, SMURF1, SNRPA1, SOBP, SPOP, ST3GAL3,
STRN3, STXBP4, SV2A, SVEP1, SYT5, TBCD, TCEANC2, TDRD3, TECTB, TGFBRAP1, TLR7, TMEM38A, TMEM39A, TMEM97, TMSB4X, TRIM28, TRIP4, TRPM4, TSEN54, TSPAN10, TSTD3P, TXNDC12, TXNRD2, TYW1, UBAP2,
UBE2R2, UCHL5, USH1C, USP29, USP33, UTP11, UTP15, UTRN, VAMP4, VCL, VSIG10L, WRN, XK, YAP1, YIPF3, ZFP36L1, ZP1

Experiment: RAG1 KO MOUSE GSE6858 CREEDSID GENE 1240 UP
